LY-2584702 (tosylate salt)_LOX-IMVI
Homo sapiens, Harmonizome dataset Tahoe Therapeutics Tahoe 100M Perturbation Atlas

LY-2584702 (tosylate salt) perturbation in LOX-IMVI cell line (Tahoe Therapeutics)

Set type: drug perturbation
Association: gene-drug perturbation associations by differential expression of gene following drug perturbation
Measurement: gene expression by RNA-seq

Increased expression (100):
GAPDH, AKAP12, VIM, PABPC1, EEF1A1, ERRFI1, NEDD4L, ABL2, AHNAK, EXT1, MCL1, MYH9, FRMD6, TXNIP, CD44, EEF2, NPM1, HSP90AB1, DYNC1H1, LDHA, CXCL8, FNDC3B, CALD1, SIPA1L3, HSPA8,
KYNU, PPP1R15A, PLOD2, FN1, CTSB, SMURF2, RPL7, AKT3, YWHAE, ZSWIM6, ADAM19, JUN, HIVEP2, EIF4G2, MAML2, TEAD1, SAMD4A, LIMS1, MSN, TPM3, EMP1, DST, P4HA1, SBF2, ELL2,
BTG1, UBC, STC1, YWHAZ, EIF1, SLC2A3, IGFBP3, LOC112694756, ANXA2, IGF2BP2, MAP4K4, CCN2, ACTR2, ALCAM, ACTN1, CD163L1, MICAL2, VCL, TOP2A, JMJD1C, NAMPT, TM4SF1, SERINC1, H1-0, PLK2,
MAP3K20, SMAD3, ERBIN, RPL3, ABL1, RTN4, HNRNPA1, RPL4, ZNF217, ETS1, HNRNPU, PLEKHA5, RPS7, APP, RAD21, ITGA6, TLN1, CRIM1, TPM4, MYO10, TNNC1, MACF1, ACTR3, BZW1, PKM

Decreased expression (100):
- FTL (ferritin light chain)
- LSAMP (limbic system associated membrane protein)
- TMSB10 (thymosin beta 10)
- DTNA (dystrobrevin alpha)
- SLC8A1 (solute carrier family 8 member A1)
- MT2A (metallothionein 2A)
- PHACTR1 (phosphatase and actin regulator 1)
- CDH13 (cadherin 13)
- PRKG1 (protein kinase cGMP-dependent 1)
- RPL35A (ribosomal protein L35a)
- KCNMA1 (potassium calcium-activated channel subfamily M alpha 1)
- EFNA5 (ephrin A5)
- PTK2 (protein tyrosine kinase 2)
- GPC6 (glypican 6)
- HSP90AA1 (heat shock protein 90 alpha family class A member 1)
- GOLGA4 (golgin A4)
- LUC7L3 (LUC7 like 3 pre-mRNA splicing factor)
- RPLP1 (ribosomal protein lateral stalk subunit P1)
- KCNQ5 (potassium voltage-gated channel subfamily Q member 5)
- HSP90B1 (heat shock protein 90 beta family member 1)
- PFN1 (profilin 1)
- MSR1 (macrophage scavenger receptor 1)
- PRRC2C (proline rich coiled-coil 2C)
- ZNF804A (zinc finger protein 804A)
- RPLP2 (ribosomal protein lateral stalk subunit P2)
- RPL5 (ribosomal protein L5)
- DGKI (diacylglycerol kinase iota)
- SUPT3H (SPT3 homolog, SAGA and STAGA complex component)
- RPS13 (ribosomal protein S13)
- FAM162A (family with sequence similarity 162 member A)
- RPL36 (ribosomal protein L36)
- KDM4C (lysine demethylase 4C)
- WSB1 (WD repeat and SOCS box containing 1)
- RPL32 (ribosomal protein L32)
- POTEF (POTE ankyrin domain family member F)
- GPHN (gephyrin)
- KIAA1549L (KIAA1549 like)
- CNOT2 (CCR4-NOT transcription complex subunit 2)
- EIF5B (eukaryotic translation initiation factor 5B)
- RPL9 (ribosomal protein L9)
- NUCKS1 (nuclear casein kinase and cyclin dependent kinase substrate 1)
- IMMP2L (inner mitochondrial membrane peptidase subunit 2)
- KIAA1217 (KIAA1217)
- SON (SON DNA and RNA binding protein)
- RPL34 (ribosomal protein L34)
- REV3L (REV3 like, DNA directed polymerase zeta catalytic subunit)
- EEF1D (eukaryotic translation elongation factor 1 delta)
- SDCCAG8 (SHH signaling and ciliogenesis regulator SDCCAG8)
- RPS19 (ribosomal protein S19)
- RBM25 (RNA binding motif protein 25)
- SAMD3 (sterile alpha motif domain containing 3)
- RPL28 (ribosomal protein L28)
- MAPKAP1 (MAPK associated protein 1)
- BIRC6 (baculoviral IAP repeat containing 6)
- RPS21 (ribosomal protein S21)
- RFX7 (regulatory factor X7)
- MT1X (metallothionein 1X)
- HNRNPH1 (heterogeneous nuclear ribonucleoprotein H1)
- LMNA (lamin A/C)
- TENM2 (teneurin transmembrane protein 2)
- ASCC3 (activating signal cointegrator 1 complex subunit 3)
- ZMYM2 (zinc finger MYM-type containing 2)
- EIF4A1 (eukaryotic translation initiation factor 4A1)
- THOC2 (THO complex subunit 2)
- P4HB (prolyl 4-hydroxylase subunit beta)
- RPL8 (ribosomal protein L8)
- RPS23 (ribosomal protein S23)
- RPL18 (ribosomal protein L18)
- FNIP1 (folliculin interacting protein 1)
- SMAP1 (small ArfGAP 1)
- TTC3 (tetratricopeptide repeat domain 3)
- PABPN1 (poly(A) binding protein nuclear 1)
- PNISR (PNN interacting serine and arginine rich protein)
- JARID2 (jumonji and AT-rich interaction domain containing 2)
- PTPRD (protein tyrosine phosphatase receptor type D)
- MBD5 (methyl-CpG binding domain protein 5)
- ANKRD12 (ankyrin repeat domain 12)
- GNAS (GNAS complex locus)
- TMEM263 (transmembrane protein 263)
- ARID4B (AT-rich interaction domain 4B)
- TRIO (trio Rho guanine nucleotide exchange factor)
- NTM (neurotrimin)
- TAF1D (TATA-box binding protein associated factor, RNA polymerase I subunit D)
- CBFA2T2 (CBFA2/RUNX1 partner transcriptional co-repressor 2)
- RUNX1 (RUNX family transcription factor 1)
- MTDH (metadherin)
- ATP5F1E (ATP synthase F1 subunit epsilon)
- HM13 (histocompatibility minor 13)
- SOS1 (SOS Ras/Rac guanine nucleotide exchange factor 1)
- ZCCHC7 (zinc finger CCHC-type containing 7)
- RPL27 (ribosomal protein L27)
- TPT1 (tumor protein, translationally-controlled 1)
- PCDH9 (protocadherin 9)
- DIAPH3 (diaphanous related formin 3)
- TCERG1 (transcription elongation regulator 1)
- CSMD3 (CUB and Sushi multiple domains 3)
- RPL12 (ribosomal protein L12)
- RPL35 (ribosomal protein L35)
- EP400 (E1A binding protein p400)
- RPS4X (ribosomal protein S4 X-linked)
